Organism: Homo sapiens
Source: Enrichr library Table Mining of CRISPR Studies
Set type: hits from tables of published CRISPR screens

Genes (10):
FUS PSEN1 HTT PRKN TARDBP APOE PINK1 PSENEN LRRK2 BACE2

Gene set: Transgenic neurodegenerative zebrafish diseases models, PMC6631710 (Table3)
Study: PMC6631710
